Organism: Homo sapiens
Source: Harmonizome dataset NIBR DRUG-seq U2OS MoA Box Gene Expression Profiles
Set type: drug perturbation
Association: gene-drug perturbation associations by differential expression of gene following drug perturbation
Measurement: gene expression by RNA-seq

Increased expression (13):
RPL37A, LGALS1, FAU, ARF6, UBC, LIN28A, SNU13, UBD, POLR2L, RPL31, ATOX1, RPL18A, EIF4E2

Decreased expression (7):
NCAPH SOX12 CDK5 SPAG9 SLC6A9 CBX1 CENPE

Set: CB-07-WI76_0.01uM
Dose=0.01uM, Pidotimod (Novartis, 65944)
Link: https://pubchem.ncbi.nlm.nih.gov/compound/65944
